Futibatinib_HepG2/C3A
Homo sapiens, Harmonizome dataset Tahoe Therapeutics Tahoe 100M Perturbation Atlas

Futibatinib perturbation in HepG2/C3A cell line (Tahoe Therapeutics)

Set type: drug perturbation
Association: gene-drug perturbation associations by differential expression of gene following drug perturbation
Measurement: gene expression by RNA-seq

Increased expression (100):
- IGF2 (insulin like growth factor 2)
- IGFBP1 (insulin like growth factor binding protein 1)
- MT2A (metallothionein 2A)
- SVIL (supervillin)
- TIMP1 (TIMP metallopeptidase inhibitor 1)
- SERPINA1 (serpin family A member 1)
- GAPDH (glyceraldehyde-3-phosphate dehydrogenase)
- ITGA2 (integrin subunit alpha 2)
- LOC112694756 (uncharaterized LOC112694756)
- AKAP12 (A-kinase anchoring protein 12)
- RPLP1 (ribosomal protein lateral stalk subunit P1)
- TPT1 (tumor protein, translationally-controlled 1)
- ERRFI1 (ERBB receptor feedback inhibitor 1)
- TMSB10 (thymosin beta 10)
- RPS8 (ribosomal protein S8)
- RPL34 (ribosomal protein L34)
- CCL20 (C-C motif chemokine ligand 20)
- DCBLD2 (discoidin, CUB and LCCL domain containing 2)
- RPS24 (ribosomal protein S24)
- RPL23 (ribosomal protein L23)
- RPS19 (ribosomal protein S19)
- EXT1 (exostosin glycosyltransferase 1)
- FTH1 (ferritin heavy chain 1)
- FOXP1 (forkhead box P1)
- FAM107B (family with sequence similarity 107 member B)
- SDC4 (syndecan 4)
- H1-0 (H1.0 linker histone)
- GRB10 (growth factor receptor bound protein 10)
- HIVEP2 (HIVEP zinc finger 2)
- RPL31 (ribosomal protein L31)
- RPS21 (ribosomal protein S21)
- RACK1 (receptor for activated C kinase 1)
- ABTB2 (ankyrin repeat and BTB domain containing 2)
- HMGA1 (high mobility group AT-hook 1)
- RPS12 (ribosomal protein S12)
- IGF2BP2 (insulin like growth factor 2 mRNA binding protein 2)
- NFE2L2 (NFE2 like bZIP transcription factor 2)
- AGAP1 (ArfGAP with GTPase domain, ankyrin repeat and PH domain 1)
- PITPNC1 (phosphatidylinositol transfer protein cytoplasmic 1)
- PDLIM5 (PDZ and LIM domain 5)
- HSPA5 (heat shock protein family A (Hsp70) member 5)
- RPL5 (ribosomal protein L5)
- KLF6 (KLF transcription factor 6)
- KYNU (kynureninase)
- RPL12 (ribosomal protein L12)
- RPS27A (ribosomal protein S27a)
- GPC3 (glypican 3)
- PNRC1 (proline rich nuclear receptor coactivator 1)
- RPL11 (ribosomal protein L11)
- FTL (ferritin light chain)
- BHLHE40 (basic helix-loop-helix family member e40)
- ERN1 (endoplasmic reticulum to nucleus signaling 1)
- KIF21A (kinesin family member 21A)
- RPL27 (ribosomal protein L27)
- TGFBR2 (transforming growth factor beta receptor 2)
- EIF1 (eukaryotic translation initiation factor 1)
- RPL37 (ribosomal protein L37)
- EEF1G (eukaryotic translation elongation factor 1 gamma)
- RPLP2 (ribosomal protein lateral stalk subunit P2)
- KRT8 (keratin 8)
- RPL37A (ribosomal protein L37a)
- FRMD5 (FERM domain containing 5)
- IRF2BP2 (interferon regulatory factor 2 binding protein 2)
- IQSEC1 (IQ motif and Sec7 domain ArfGEF 1)
- RPS14 (ribosomal protein S14)
- MACF1 (microtubule actin crosslinking factor 1)
- NACA (nascent polypeptide associated complex subunit alpha)
- BCL2L1 (BCL2 like 1)
- RPL17-C18orf32 (RPL17-C18orf32 readthrough)
- EEF1A1 (eukaryotic translation elongation factor 1 alpha 1)
- RPLP0 (ribosomal protein lateral stalk subunit P0)
- RALY (RALY heterogeneous nuclear ribonucleoprotein)
- ATP5F1E (ATP synthase F1 subunit epsilon)
- RPS20 (ribosomal protein S20)
- LCN2 (lipocalin 2)
- RPS2 (ribosomal protein S2)
- RPL18 (ribosomal protein L18)
- FERMT2 (FERM domain containing kindlin 2)
- LARGE1 (LARGE xylosyl- and glucuronyltransferase 1)
- DHRS2 (dehydrogenase/reductase 2)
- DTNA (dystrobrevin alpha)
- DUSP16 (dual specificity phosphatase 16)
- CHST15 (carbohydrate sulfotransferase 15)
- CTNND1 (catenin delta 1)
- ANKRD1 (ankyrin repeat domain 1)
- CTNNAL1 (catenin alpha like 1)
- AGO2 (argonaute RISC catalytic component 2)
- RPL4 (ribosomal protein L4)
- RPS17 (ribosomal protein S17)
- MTSS1 (MTSS I-BAR domain containing 1)
- RPS16 (ribosomal protein S16)
- TNFSF14 (TNF superfamily member 14)
- RPS27 (ribosomal protein S27)
- ACTN1 (actinin alpha 1)
- CTSB (cathepsin B)
- SAMD4A (sterile alpha motif domain containing 4A)
- SLC9A1 (solute carrier family 9 member A1)
- BRD4 (bromodomain containing 4)
- RPL10A (ribosomal protein L10a)
- DNAH17 (dynein axonemal heavy chain 17)

Decreased expression (100):
SERPINE1 C3 FNDC3B EML4 SLC38A2 PTPRM HSP90AA1 TMEM123 SERPINA3 EHBP1 LYZ ITPR2 SESTD1 FBF1 PCBP2 MAML2 APOA2 ROBO1 VPS54 PLIN2 PABPC1 APOB DST ITIH2 PEG10
ADGRG6 HSP90AB1 RBM39 ARHGAP12 ID2 LRMDA EPS8 CAMK2N1 PLOD2 VMP1 ELL2 HSP90B1 DENND4A P4HA1 SCN9A EPB41L2 FMNL2 PTBP3 FN1 SCD ROCK2 MDM2 PTPN12 VEGFA ATP1A4
GMDS CPE ADAM9 RBPJ ITGA1 INSIG2 SRRM1 KTN1 SOD2 PPP2R5E COBLL1 PEG3 TBL1XR1 PLA2G2A MAP4K4 RERE DOCK4 PTTG1IP APOH HSPD1 AFDN MTUS1 PCM1 UBR5 CDH2
PARD3 FARP1 SPTBN1 ACSL3 MALT1 PDIA3 HELZ CYB5R3 GOLGA4 TFPI KIF5B CCNL1 MBNL2 RPS6KA3 SOX5 CP TRIM26 MATN3 UBE2D2 PSME4 MAN1A1 SCN1A TCF7L2 KIF1B DOK6
